BRD-K10010115_-666_A375_6.0_h_10.0_um
Homo sapiens, Harmonizome dataset LINCS L1000 CMAP Signatures of Differentially Expressed Genes for Small Molecules

Set type: small molecule perturbation
Association: gene-small molecule associations by differential expression of gene following small molecule perturbation
Measurement: gene expression by L1000 assay

Increased expression (51):
CD9, ADH1B, SORBS2, MZB1, ADGRG6, KRT13, IGKV4-1, ALDH3A2, STC1, AKR1B10, ADGRG1, PLAU, LMOD1, IL1R1, PLS1, PPP1R3C, DHRS3, 1060P11.3, ACTG2, RGCC, CREM, ANXA1, F11R, FABP4, EPAS1,
A2M, IGHD, TNS3, SMAD3, SULF1, CFD, SRGN, CD24, CRABP2, SEL1L3, ARL4C, PLPP3, IGL, MMP1, IGKC, KRT23, SPINT2, PALLD, TPD52L1, CREB3L2, KRT18, MYH11, DUOX2, IGHM, PTPRO,
JCHAIN

Decreased expression (19):
- LSM6 (LSM6 homolog, U6 small nuclear RNA and mRNA degradation associated)
- ATP2B1 (ATPase plasma membrane Ca2+ transporting 1)
- CDH2 (cadherin 2)
- PLK1 (polo like kinase 1)
- RAD23B (RAD23 nucleotide excision repair protein B)
- HOXC6 (homeobox C6)
- GOLGA8A (golgin A8 family member A)
- JADE2 (jade family PHD finger 2)
- IRS2 (insulin receptor substrate 2)
- CLEC11A (C-type lectin domain containing 11A)
- RRS1 (regulator of ribosome synthesis 1)
- EMP3 (epithelial membrane protein 3 (MAM blood group))
- CHMP4A (charged multivesicular body protein 4A)
- ADGRA3 (adhesion G protein-coupled receptor A3)
- RSL1D1 (ribosomal L1 domain containing 1)
- CDKN1B (cyclin dependent kinase inhibitor 1B)
- BEX1 (brain expressed X-linked 1)
- TENT5A (terminal nucleotidyltransferase 5A)
- SLC39A6 (solute carrier family 39 member 6)
